Silenced gene: GNG4
Species: Homo sapiens
Database: CM4AI KOLF21J CRISPRi Gene Perturbation Atlas, Harmonizome

Up-regulated genes (257):
STARD6, MIEF2, PSMD2, POTEE, ZNF3, C5AR2, C19orf47, ASCL3, CD33, GCHFR, OC90, SYNE3, NPIPA9, P2RY6, ADRA1A, CCDC61, SPMIP11, C14orf93, MYPN, NUTM2G, H3-5, FCRLB, ERVFRD-1, CHD2, ZNF843,
DLK1, SQOR, PPP4R2, OR2AG1, RAD21L1, APOF, STK17A, TMPRSS12, CDX4, IL22RA1, NR0B1, CENPA, S100G, PTPRN2, GLUL, COXFA4L2, NKX2-4, GJA9, XIRP2, KDM5B, P2RX7, NUF2, SMIM31, HAND2, VSX1,
SVIP, COX7C, UTS2, LIN9, CBX1, DPH5, YKT6, SAP30BP, TCEAL2, TNFRSF8, ACTR5, MUSK, PHYHIPL, FMO2, CCDC87, LCNL1, C10orf67, HSPA5, CLEC1A, PPEF2, CIDEA, ERVW-1, LOC124903317, KCNK15, CARD18,
CX3CL1, KASH5, EPHA3, COX15, ADAT2, KY, CFAP119, CEBPZ, SLC6A12, CNTRL, CFB, GGN, GRHL1, PLGLB1, LRIT3, GPRC5A, LRATD1, MYF6, NUPR1, TRIM74, FRMD7, IQGAP2, LILRB4, SFTPB, MAGEB17,
GARIN4, SHBG, CFAP97D2, RTP4, PLA2G2A, CDPF1, LIMS3, ANKRD63, C16orf78, HIGD2B, GNLY, MARCHF10, CATSPERH, CPNE3, FOXI2, SPINK6, AQP6, SPATA31H1, HRH1, SOX18, COX7A1, CCR9, CYP26C1, CLDN9, HAS1,
TRIM37, PKD1L1, GCOM1, RPP25L, RSAD2, VSX2, PRRT4, DNAH12, TAS2R46, LOC124900192, SLCO5A1, VAX2, NANOS3, PCDHGA12, UMOD, TEX29, SPEM2, MS4A5, HEATR9, CLCNKB, CTXND1, KDELR1, CSF1R, TSNAXIP1, TEKT1,
NDRG1, C13orf46, MRPL11, ADAM22, CES3, HES3, MYH13, TNFRSF6B, MEIG1, CFAP47, RTL9, PENK, FGR, ORM2, DNAJC5G, MRPL47, PRRT2, TMEM132D, XCL1, EXOC1L, RS1, TMEM102, HES7, ABCG5, HSPA1L,
KLK15, FCAMR, CYP2E1, ENPP1, SH2D1B, LSM6, POTEI, LRRC61, GNPAT, SLC22A13, MRTFA, CWH43, FNDC7, SLX1A, ZNF492, MTMR9, ARHGAP30, LDHC, HNF1A, GBP3, SLC20A1, FSTL4, SLC22A25, NOTCH2NLB, FLRT3,
F2RL3, CLDN5, INCA1, CHRNB1, RAD51AP2, EOMES, LY6G6D, MSMB, SLFN11, OR2T8, SF3B2, CRTAC1, PDE6C, STMND1, FAM151A, NOP58, MRPL41, ZMYM3, THSD1, VGLL3, GCM1, LRRC73, ARR3, ADNP2, GJB5,
FOXD2, UQCC1, LCN10, DYNC2I2, MMP10, GGTA1, MORC1, IGFBP3, ZNF705D, TMCO2, CFAP97D1, GLT6D1, PIGZ, FAM181B, MMP12, ENSA, CSH1, TRPM5, NEU4, LOC124901449, GCKR, CYP2C19, OR13A1, IL37, SNAI2,
BSND, CSDC2, GPR75, CLEC4D, ZAR1, SNX31, ROPN1L
